# LJP006 HME1 24H-AZD-7762-10

Organism: Homo sapiens
Source: Enrichr library LINCS L1000 Chem Pert
Set type: genes differentially expressed after treatment with a drug or compound
Resource: https://clue.io/

Up-regulated or higher (133):
ABCA1 ACKR3 ACTG2 ADA2 ADD3 AKR1C1 AKR1C2 AKR1C3 ALDH2 ALDH3A2 ANKRD10 ANKRD36B BASP1 BCL6 BLNK BRD2 BTG1 CA1 CALCOCO1 CAMLG CBX7 CD36 CD58 CEBPD CFB
CHI3L1 CLEC7A COL3A1 CTDSP2 CTSS DIAPH2 EPHB2 EPHX1 EXPH5 FAXDC2 FGR FOXN3 FOXO4 FTH1 FZD5 GABARAPL1 GBP2 GCLC GLUL GRN H2BC5 HBP1 HMOX1 IFRD1 IGBP1
IGF1R IRS1 IRS2 KLF5 KLHDC2 KLHL21 KLHL24 LETMD1 LOC220594 LTA4H MAN1A1 MAOA MAP3K8 MEF2C MEIS1 MKRN1 MXI1 N4BP2L1 NAV2 NBR1 NDRG1 NEAT1 NFIL3 NFKBIA NR4A2
NUPR1 OS9 PAEP PAN2 PDCD4 PDK4 PER1 PHF1 PIK3IP1 PKIG PLAGL1 PLEKHA5 PLPP3 PNRC1 PRKAR2B PTEN RARRES1 RBP1 RETREG2 RGS2 RNASET2 RPL28 RSRP1 S100A4 SAT1
SELENOP SEMA4C SERPINB9 SERPINF1 SESN1 SIDT2 SNHG32 SOD2 SOX4 SPON1 SQSTM1 ST6GALNAC2 STAT3 SULT1A1 SYF2 THEMIS2 TMT1A TNFSF10 TPP1 TSC22D3 TSPAN7 UBA7 UBR5 UQCRB VNN1
WDR19 WDTC1 YPEL5 ZMAT3 ZMIZ1 ZMYM2 ZNF277 ZNF91

Down-regulated or lower (111):
ANXA3, ARHGAP29, ARHGDIA, ASF1B, BAG3, C1QBP, CBFB, CCL19, CCN1, CD69, CDC25A, CDK1, CEP170, CKS1B, CNN3, COTL1, CSE1L, CTPS1, DHCR24, DKK1, DLC1, DTL, DUSP6, EBP, EIF4EBP1,
ELK3, ELOVL1, EMG1, EMP3, ENO1, EPHA2, ETV1, ETV5, EZH2, F3, FEN1, FOSL1, GALE, GALNT1, GINS1, GINS2, HBEGF, HMGA2, HSPA8, ICMT, IL1B, ILF2, ITGA6, ITGB5, JPT1,
KDELR2, LMNB2, LOXL2, LPAR1, LSM4, LTF, LYPLA1, MALL, MCM2, MCM5, MCM6, MELK, MET, MMP1, MRPL12, MRTO4, MYCBP, MYO10, NAV3, NME1, NT5E, ODC1, PCLAF, PCNA, PDGFA,
PDLIM2, PEA15, PHLDA1, PHLDA2, PLAU, PNP, POLA2, PRPS1, PRSS23, PUM3, RAD51C, RANBP1, RRM2, RUVBL1, SMC1A, SOX9, SRM, SRSF3, STK39, STMN1, SUV39H1, SYNCRIP, TAGLN2, TGFBR2, TM4SF1,
TNC, TNFRSF12A, TRIP13, TSPAN8, TUBB3, TUBB4B, TYMS, UAP1, UBE2C, UBE2S, ZWINT
